# A-Vietnam-1203-2004(H5N1)_12Hour_21865398_GSE28166

Organism: Homo sapiens
Source: Harmonizome dataset GEO Signatures of Differentially Expressed Genes for Viral Infections
Set type: virus perturbation
Association: gene-virus associations by differential expression of gene following viral infection
Measurement: gene expression by microarray

Increased expression (300):
MORN2 SNORA70 CYB5R2 FOSB AK2 CATSPERT KDELR2 YRDC RAB33A SATB1 BTF3 CCDC122 RPL36A RYBP WIPI2 RPS28 OPTN FOS KANSL1-AS1 FTH1 TMA7 UBE2G2 UBE2Q1 ZNF271P PET100
MARVELD2 FBH1 RTL8A PIGP CBFB RNF5 ABHD5 LOC100288911 GUK1 KRT86 C1R BANF1 OR7E156P DCTN3 FASTKD4 FGF7P6 ZBED11 OR7E47P IFT43 OR2A9P DANCR EEF1A1 GNG12 UQCC5 C5orf24
CDH16 LOC728715 PPP4R1 GUCY2C ARMC10 LINC00467 RNASEK VTI1B LOC100505592 IL6 PF4 COPZ2 RPS2 IFI44L EGR1 TENT5A PPP1R2 ZNF688 LOC730183 RRAGC MRAS PARP6 BCL7C NMB ASB3
GPSM3 MRPS33 ID3 DTX2P1-UPK3BP1-PMS2P11 PKIG PVT1 MOSMO IGLV1-44 NUAK2 FAM107B RPL34 RBM27 HCST ATP5ME BECN1 LOC646626 ATP6AP1L MRPS11 KLK8 TNN ZNF425 SPRING1 TJAP1 ZNF780B AOPEP
CAMK2N1 UCP2 RPS6KB2 PDE8B ABCA11P SRP9 CYB5R4 GNB1 CLP1 UQCR10 LOC729887 OASL KRT15 UBE2D4 PMS2P5 HSPA6 SKAP1 CD274 EIF2D CCDC74B SPATA1 SH3KBP1 TLE5 SNHG16 CD83
NDUFB8 LEPROT TMEM106C AGER TBCC UGT2B11 FGF9 IDNK SEPHS1 TPI1 TMSB15B FARP1 RPS15A LINC02901 RYK PYGM ERICH2 NR4A2 MXD1 LOC389831 UBL3 ARL3 MRPL11 CHRAC1 LAG3
ASS1 PAPOLA PSTPIP1 NDUFA12 POLR2J TMEM116 IDI2-AS1 TADA3 TTC32 RSL1D1 ZFPM1 PLPPR2 TMEM183BP TNF AVEN TRIM43 TOMM22 SEPTIN12 ARHGAP25 CHCHD7 ID2 CMTM8 KXD1 SCML1 RPS3A
TATDN1 NCF2 NIPSNAP2 SIN3B UBL5 SYF2 HMGA1 ARLN REC8 NDUFB2-AS1 PTP4A1 CECR7 MYCBP GAL3ST1 COX16 ZFAND1 MPC1 JUNB TIMM8B TSTD3P H2BC3 AVIL TCEAL1 PUS3 SLC16A9
APOC1 SNRNP25 NDUFAF2 HBEGF OBI1 TP53TG1 OR7E14P PLAAT1 FAM32A TOB1 LOC338620 FXYD3 TOMM20 LOC441455 ACTA1 SERF1A TYW3 CD69 POLR2J4 SLC25A33 RPL15 NEXN PPP1R18 SUMO2 UBE2L3
SKA2 CRABP2 LOC283788 ZNF503 GJB7 ZNF654 HEBP2 RNF130 SNAI1 SGK1 USP4 MAP3K8 FGF18 ATP5MG PRR13 NANOS3 CNIH4 PEX39 RPL10 ODAM RPS27L LYRM4 DUSP23 H3C1 MRPL53
FGFR1OP2 CENPN RASSF3 PGM5-AS1 HEXIM1 SERF1B SPINK1 PTRHD1 DKK3 GAL COX17 UBQLNL PGAP2 C11orf24 LY6E RPL27A BSCL2 PABPN1 ITGB1BP1 SLC39A11 TTC3P1 SYNE4 WBP1 SYPL1 FGD5-AS1
MRPS21 LOC100506100 H2AC8 RPL23AP82 TUG1 MT1L FKBP1B IMP4 LOH12CR2 PMS2P1 KLRC1 MED26 GDE1 DCLRE1A ATP6V1G1 DDA1 DEFB1 EXOSC5 PPM1N CHMP1B RHEB TMEM128 AMZ2 MT1H MBOAT2

Decreased expression (300):
ATP6V0A1, ACTRT3, ADAM8, RCAN3, TNFRSF1A, SNRNP200, KCNK5, MYH10, CHMP6, PHLDB3, ZNF839, GNB4, PHLDA1, EDARADD, PARP1, FANCG, INVS, MGA, LAMB3, HLA-DMB, DIS3L2, POP7, GXYLT1, MTMR14, FAM86C1P,
FOXQ1, CHAF1A, CYTH1, SMOX, AKAP8, NFKBIE, KTN1, MTG1, MICB, P4HA2, AP3M1, BUD13, VCL, JPT2, EIF3A, GEMIN4, TBC1D3F, PEBP1, SPRYD4, PLAU, MELTF, MARS1, XYLT2, ACADS, GCN1,
HOMEZ, MANEAL, NUCLEOLIN, SLC20A1, CSNK1D, GUSB, FUT4, VPS37C, ADPGK, GPI, FOXL2, SPRYD3, LSS, HSP90AB3P, NHERF1, GARRE1, SETD4, ATF4, H2AJ, H2AX, DYRK3, HTRA2, AATF, DOK7, TAP1,
FHIP1B, SZT2, THOC3, TIPARP, STXBP1, RNF113A, PTCD1, DDX28, VPS35, SH2D4A, ATXN7L3B, CCNE1, PLK1, TMEM125, CCDC97, DIAPH1, XRCC5, LOC257396, AHSA2P, GYS1, RBM19, FBXO42, RPTOR, METTL13, ZFYVE27,
KIN, DDX23, ACTB, GHDC, NAT10, CLSTN1, TNFAIP2, DHCR7, FANCC, TICRR, RNF19A, TEDC2, FAM110A, SLC2A1, TK1, ESRP2, RNF41, UBE2C, ZDHHC9, HSPA5, DNAJA3, RIOX2, LYG1, RPAP1, KIF2C,
QSOX1, SNAP47, LRP6, NOLC1, LAMC1, EMILIN2, STK10, INTS9, UIMC1, PARS2, PAOX, UBC, SEMA4F, PDCD10, TRPM4, IST1, LOC100133920, PRMT5, HPS6, HOXB6, RPA2, TIMM29, CTNND1, MINDY1, FBXO31,
ELF1, CAPN8, PARP16, PLSCR3, AREG, CABIN1, UBE3B, POLG, GGA2, RAD54L, PAGR1, SNX11, RPN1, TRMU, SAP30BP, NDUFA10, AMOTL2, CTSA, SND1, MYOF, ZNF165, IGFBP3, AKAP13, DTNBP1, COMMD5,
ZNF438, NSUN5, ID1, NRDC, UPF1, EEIG1, RTN4R, ZC3HC1, FUT3, KRABD3, NCBP1, ADCY7, OVOL2, ADCY3, GTF2IRD1, ANXA11, IVNS1ABP, RHBDF2, P4HB, GUSBP11, EDA, RRM2, DOLK, CALM2, PRAG1,
FAM241B, RCCD1, YPEL2, PPFIBP1, IRF2BP1, MAML1, ZNF746, HOXB4, SOCS2, AEN, PML, TBC1D13, ZFHX3, ACTG1, HSP90AB1, ATG9A, VMA12, NAA40, ARHGEF26, LOC100505502, HLA-J, RNF114, NIP7, TFRC, COX15,
MYBBP1A, PRKX, PFKM, MORC2, VDR, AP1M1, STK36, IRF2BP2, VASN, ERC1, FN1, NTN1, DPH2, B3GALT4, ZCCHC24, MRPL9, CENPT, FBXW8, DDX27, PIM3, CDC42EP4, NOP16, GPATCH4, SALL2, KRT8,
SETDB1, HDAC4, SPTBN1, MYEOV, CHKA, NIT1, ARHGEF40, ZKSCAN5, KHNYN, PIM1, CHST3, CRELD1, GRN, TOMM70, NOXA1, FHOD3, LAD1, ZNF783, KAT7, KIF11, CYP2R1, ZC3H15, MTR, ZFP64, SLC45A3,
EMC8, NLRX1, CDC25C, CNP, PI4KB, TESC, ITGA6, PLXNA1, RRP36, TEX10, L3MBTL2, CCNF, MED10, ADGRE5, GRK5, MYH9, NBR1, POLA1, MRPS18B, ANKRD23, DLGAP5, CDCA5, RPUSD4, BZW2, DAPP1

Study: GSE28166
Link: http://www.ncbi.nlm.nih.gov/geo/query/acc.cgi?acc=GSE28166
